CRCGN015_MCF10A.TP53.M_24H:A18
Homo sapiens, Harmonizome dataset Carcinogenome Chemical Perturbation Carcinogenicity Signatures

shahrm perturbation at 24 h in MCF10A.TP53.M (Carcinogenome)

Set type: small molecule perturbation
Association: gene-small molecule perturbation associations by differential expression of gene following small molecule perturbation
Measurement: gene expression by L1000 assay

Increased expression (37):
- TIAM1 (TIAM Rac1 associated GEF 1)
- BTK (Bruton tyrosine kinase)
- UGDH (UDP-glucose 6-dehydrogenase)
- CNRIP1 (cannabinoid receptor interacting protein 1)
- COMP (cartilage oligomeric matrix protein)
- NR3C1 (nuclear receptor subfamily 3 group C member 1)
- CXCR4 (C-X-C motif chemokine receptor 4)
- ST6GALNAC2 (ST6 N-acetylgalactosaminide alpha-2,6-sialyltransferase 2)
- C2CD2 (C2 calcium dependent domain containing 2)
- AGL (amylo-alpha-1,6-glucosidase and 4-alpha-glucanotransferase)
- SPTAN1 (spectrin alpha, non-erythrocytic 1)
- KDM5A (lysine demethylase 5A)
- GARRE1 (granule associated Rac and RHOG effector 1)
- MELK (maternal embryonic leucine zipper kinase)
- PRRX2 (paired related homeobox 2)
- PPP2R5E (protein phosphatase 2 regulatory subunit B'epsilon)
- NFATC3 (nuclear factor of activated T cells 3)
- NFKBIE (NFKB inhibitor epsilon)
- WRN (WRN RecQ like helicase)
- DAAM1 (dishevelled associated activator of morphogenesis 1)
- ABL1 (ABL proto-oncogene 1, non-receptor tyrosine kinase)
- RASA4B (RAS p21 protein activator 4B)
- OLFML1 (olfactomedin like 1)
- IL11RA (interleukin 11 receptor subunit alpha)
- SLC25A13 (solute carrier family 25 member 13)
- MX1 (MX dynamin like GTPase 1)
- KAT6B (lysine acetyltransferase 6B)
- ZFHX3 (zinc finger homeobox 3)
- SRC (SRC proto-oncogene, non-receptor tyrosine kinase)
- CSGALNACT2 (chondroitin sulfate N-acetylgalactosaminyltransferase 2)
- RASIP1 (Ras interacting protein 1)
- MRPL37 (mitochondrial ribosomal protein L37)
- CHN1 (chimerin 1)
- FXYD6-FXYD2 (FXYD6-FXYD2 readthrough)
- SH2D4A (SH2 domain containing 4A)
- ZNF268 (zinc finger protein 268)
- SGMS1 (sphingomyelin synthase 1)

Decreased expression (31):
SLC5A6, ITGAE, C1QBP, SNCA, CIAPIN1, MAPKAPK3, S100A8, EMC6, MPV17, NCBP3, SLC25A11, HSPA1A, TCEAL1, GABARAP, PCCB, DUSP14, CTPS1, MFSD1, RPS5, LBHD1, PREB, NGRN, DERL2, IER3, NUP88,
SYNGR2, ELP5, P2RX5, APH1B, SERPINB8, PSMB6
